Organism: Homo sapiens
Source: Harmonizome dataset LINCS L1000 CMAP CRISPR Knockout Consensus Signatures
Set type: gene perturbation
Association: gene-gene associations by differential expression of gene A following perturbation of gene B
Measurement: gene expression by L1000 assay

Increased expression (249):
KRT19, GNA11, H2BC12, ADO, TPSAB1, ASNS, CSGALNACT1, TGM2, ARG2, KRT18, NXN, FBLN1, TPD52L1, H1-2, AMIGO2, DUSP5, CYP1B1, TAX1BP3, COCH, MET, GPRC5A, BIK, CD40, MSMB, LGALS3,
SLC38A1, AGR2, GPX3, ALDH1A1, GALNT3, TRIB3, TM4SF1, DEPTOR, CHAC1, ID1, FIS1, H2AC6, PEG10, EIF1AY, P3H2, CSRP3, VTCN1, CRISP3, APOBEC3G, NEFH, PLAAT3, MICAL2, CD9, GOLM1, PLXNB2,
H2BC5, AKR1B1, NBL1, ODC1, CADM1, METRN, TMEM158, GCNT3, SPINT2, IDO1, RALB, ANXA4, DNAJB2, MGP, PDGFC, ORC1, MMP7, LTF, CLU, SULT1C2, KLK2, ARNT2, CXCL9, JCHAIN, TST,
CXCL13, CDA, KRT7, PLAAT4, BPGM, MMP2, SIRT3, XCL1, VAMP8, GALC, CHKB, TGFB1, SLC25A4, AIM2, PRKCZ, GZMA, TLK2, MARCHF8, LGALS2, PDZK1IP1, OSR2, CD55, NUDT4, CITED2, PCP4,
SSX1, KDM5D, ALDH2, MEST, CDC42EP3, WTAP, TARS1, MDK, OLFM4, NR0B1, SLC2A1, UPP1, GADD45A, CDKN1C, CCNG2, RNF6, FUCA1, MIOS, AEBP1, ZBED2, TSPAN8, MMP1, YBX3, MAGEB2, SFRP4,
ELN, RBM47, PLAU, CHIC2, TGFBI, TMEM135, KYNU, STAT4, H2BC9, PJA1, SLC7A8, IFT20, DBF4, ACP3, MOSPD1, SLC7A7, ZNHIT1, STK26, KCNK3, REG1A, PDE4A, BTG2, MXRA7, PLCL2, NPTX2,
SC5D, CREB3L2, FXYD2, IFNG, PLK2, NIT1, SIRT7, INPP4B, CALB1, BMP4, CAV2, NACC2, CD70, PELO, CCL5, APOBEC3B, TM4SF4, CD8A, HDAC9, GSTM3, TYMP, CD38, FGG, XYLT1, CHMP4A,
CLEC10A, MALL, ADIRF, GTPBP1, RHOF, FADS3, TMEM243, BLVRB, CARD10, EGR1, CENPU, EOLA2, CXCL11, TFF2, CRYAB, PHLDA2, HGD, CCL4, CAMK2N1, ASS1, CTSE, S100A10, CAPG, TSPAN15, CKM,
G6PD, TUFT1, IPO13, CUL1, AKR1C3, FEZ1, PDXK, SMAD7, TMPRSS2, BCL2L1, C2CD2, ITGA3, RNF19B, POU2AF1, PTGDS, LRRC15, ANKRD10, NDNF, MICALL2, MAGEA3, SUN1, GGT1, NAV3, TUBA4A, EXOSC4,
HK2, AKAP8L, TFB2M, SMG7, G0S2, RARRES2, OFD1, GALE, DES, FABP6, INHBB, ELF4, CDC34, SRCAP, ST6GAL1, EXT1, SLC6A8, PAEP, MZB1, FZD2, ACTC1, CLIC3, STK39, ANKRD36

Decreased expression (250):
CXCL14, TYRP1, HEY1, CD36, AQP3, OPHN1, OXTR, FCGBP, HSPB1, TUBB2B, PITX3, SPRED2, DDX11, CXCL12, LORICRIN, TFPI, SELL, KRT1, HLA-DRA, SCD5, LSM5, LCP1, EMX2, ACKR3, DNAJA3,
S100A7, DOK5, S100A8, KRT2, SLC39A8, SRGN, COX5A, RGS1, SELENOP, SPRR1B, BCHE, LAPTM5, TCTA, SPARC, ALCAM, LRP4, SEMA5A, MSX1, ASCL1, PLAT, THBS1, XIC, TSPAN3, HAL, IFI27,
COL3A1, MARCKS, RAPSN, SPINK5, PLPPR4, NRN1, RET, SERPINB5, PNMA2, OXA1L, DDX21, HOPX, SPRY4, TCF7, MTUS1, SRPX, FABP5, CDH2, DIPK1A, TUBB2A, WDR7, MEN1, ITGB2, DHFR, NSG1,
SLC75A1, BBOX1, LYZ, RAPGEF5, ZNF160, ARID4A, CALML5, TNFAIP3, HSDL2, GNAS, TIMP3, KRT5, CALML3, NEBL, HBB, IL6ST, PJA2, PTPRZ1, MAB21L2, RCN2, KRT10, HELLS, EDN3, LMO2, TNFRSF10B,
KHDRBS3, PLIN2, ARG1, EDNRB, ADD3, TBC1D4, PMP2, ARHGAP32, FAR2, CFI, KLF6, PLSCR4, PCSK1, KCNJ15, PDIA3, SLA, MPDZ, CD200, SLC6A1, ANPEP, HOXA5, CXADR, TYR, ATP2B4, KLK7,
KLF4, CCNG1, GLDC, TCTN2, TGFBR3, MAP7, PROM1, CSTA, HLA-DRB1, LAMP3, PRKCQ, FABP4, PLP1, FKTN, HNRNPL, KLF2, TNFAIP6, ANXA6, RASSF2, GGH, MBD1, DSG1, SWAP70, TNC, XPO7,
CEACAM5, TFDP1, SCAMP1, FABP7, LAPTM4B, DYNLL1, DPH5, TXLNA, GINS1, TXN, RGS5, CBFB, PRKDC, AQP9, BAALC, PODXL, BPHL, CA2, TOMM20, COX4I1, TRIM22, MTHFD1, KDSR, MBL2, ECM1,
PIPOX, PTDSS1, CYP1A2, ACSBG1, RPL36, NOLC1, PNPLA3, MSN, CD74, KCNE4, RGS4, GTF2H2B, RAB14, GPM6B, CELF2, MBOAT7, TSPYL5, MEOX2, ATP10B, DSC1, IMPDH2, PEBP1, CD164, C1RL, AZIN1,
CD300A, ITPKB, ADH1C, STK10, SERPINB4, PDLIM2, ACYP1, ADRA2A, S100B, MFAP3L, ABCA8, FKBP5, OGFOD1, SUCLG2, SLC35A5, CD53, SPRR1A, CYP39A1, MX2, LIG1, EPRS1, CETN3, ARL6IP1, GBE1, ERAP1,
GTF2H3, PTPRN2, GNAQ, NCALD, SLC17A1, ICAM3, CERS6, PLEK, TWIST1, CCKBR, GATM, TMEM47, BCL2A1, HNRNPK, FKBP10, FGFR1, TMEM176A, ATP1A1, BCAT1, BMP7, AQP1, FMO1, EIF5A, LAMP5, HLA-B

Set: KCNA5
potassium channel, voltage gated shaker related subfamily A, member 5. Potassium channels represent the most complex class of voltage-gated ino channels from both functional and structural standpoints. Their diverse functions include regulating neurotransmitter release, heart rate, insulin secretion, neuronal excitability, epithelial electrolyte transport, smooth muscle contraction, and cell volume. Four sequence-related potassium channel genes - shaker, shaw, shab, and shal - have been identified in Drosophila, and each has been shown to have human homolog(s). This gene encodes a member of the potassium channel, voltage-gated, shaker-related subfamily. This member contains six membrane-spanning domains with a shaker-type repeat in the fourth segment. It belongs to the delayed rectifier class, the function of which could restore the resting membrane potential of beta cells after depolarization and thereby contribute to the regulation of insulin secretion. This gene is intronless, and the gene is clustered with genes KCNA1 and KCNA6 on chromosome 12. Defects in this gene are a cause of familial atrial fibrillation type 7 (ATFB7). [provided by RefSeq, May 2012] (NCBI Entrez Gene Database, 3741)
Link: https://ncbi.nlm.nih.gov/gene/3741
